CPC001 PC3 24H-rimcazole dihydrochloride-10.0
Homo sapiens, Enrichr library LINCS L1000 Chem Pert

Set type: genes differentially expressed after treatment with a drug or compound
Resource: https://clue.io/

Up-regulated or higher (16):
- ABI2 (abl interactor 2)
- ABL1 (ABL proto-oncogene 1, non-receptor tyrosine kinase)
- ASAP2 (ArfGAP with SH3 domain, ankyrin repeat and PH domain 2)
- BATF (basic leucine zipper ATF-like transcription factor)
- CACYBP (calcyclin binding protein)
- CASP6 (caspase 6)
- CBFA2T2 (CBFA2/RUNX1 partner transcriptional co-repressor 2)
- CHRNG (cholinergic receptor nicotinic gamma subunit)
- CLEC16A (C-type lectin domain containing 16A)
- CLPX (caseinolytic mitochondrial matrix peptidase chaperone subunit X)
- DENR (density regulated re-initiation and release factor)
- DLGAP4 (DLG associated protein 4)
- DSG2 (desmoglein 2)
- GMNN (geminin DNA replication inhibitor)
- NAXD (NAD(P)HX dehydratase)
- NOTCH1 (notch receptor 1)

Down-regulated or lower (3):
ITCH, IL16, PPP6R1
